Organism: Homo sapiens
Source: Enrichr library RNAseq Automatic GEO Signatures Human
Set type: genes differentially expressed between conditions of a GEO RNA-seq study

Up-regulated or higher (250):
SIX3, RND3, PWP2, INKA1, GS1-184P14.2, KCNN4, MFGE8, STYK1, PRH1-PRR4, PPP4C, PLPP2, SLCO3A1, SNHG33, ZNF416, FTH1, RIN1, TBX2, MIF, TCEAL9, SEMA4B, CCDC184, BCL3, NIPSNAP3B, ZNF560, GRIK4,
DYRK3, TPPP3, REEP2, ARL4A, DCST1, TNFSF12, SQSTM1, FNDC11, DYRK4, MICOS13, NR4A2, CNIH3, RGPD2, CH507-42P11.8, MTCO2P22, IER5L, IQSEC2, TGIF1, IRF1, FKBP8, NTAN1, HSPA1B, STX10, MPG, JUNB,
BTN3A2, LRIG1, SYNE3, CCDC102A, CLIC2, AGAP3, CCL26, AC098614.2, ETHE1, ECH1, CALHM6, BID, PFKFB3, TRIM47, FABP3, COPRS, IFI27, TEX13C, CAV2, THBS3, CITED4, PTGER4, URGCP-MRPS24, PPIH, SERTAD3,
SNX9, MTRNR2L8, MNT, RFX8, NUCB1, ZHX1-C8orf76, FTH1P15, ZFP36, NFKBIL1, BRI3, UBE2L6, VAT1, MTRNR2L10, EGR1, GABARAP, MTRNR2L6, NPC2, THEMIS2, TMEM158, AP003419.11, RPS7P14, MAD1L1, NGEF, IL1R2, ZNF613,
IER2, TIGD6, EREG, TRIP10, ARHGEF19, SELENOM, EXOC3L2, LY6E, CLEC11A, PELI3, METTL23, VASN, ARID3A, IRAK2, LRP5L, UBB, CTSL, GPR153, CD63, POLR1H, PHF11, RP11-443P15.2, GAS1, ITPRIP, HSPA6,
LDLRAD1, MKNK2, COLQ, RTL5, OPHN1, ADGRB1, IFRD1, ITGA5, UGT1A6, ENGASE, MAPK15, LAMA4, SLC20A1, HAS2, GPAA1P2, NBPF10, METRNL, CDKN2A, YBX1P10, TNS1, CCNYL2, PIR, C11orf96, MYPOP, ANKH,
TRAF5, TNFRSF1A, ZNF428, SHANK3, TFPI2, FTL, SLC51B, HS1BP3, PRRX2, MTRNR2L11, TBC1D3C, TWIST2, DVL1, H4C11, PEMT, FAM53A, PPP1R11, C1DP1, S100A4, TMEM54, CBR1, AKR1C1, NDUFA6, ECE1, MEF2D,
CLEC2B, VGLL4, SPOCD1, ABHD8, IFIT3, RPSAP19, EEF1B2P3, RNF216P1, NAGS, RHBDD2, NSMCE1, SNAI2, STX1A, POR, NFATC4, PTPRE, GSTO1, CRABP2, PFDN5, PPP1R18, HPCAL1, MTRNR2L1, PDK3, SYT7, ZNF559-ZNF177,
OTULINL, SMIM29, TMEM120A, BTF3L4P3, MX1, RGS2, ABCC10, ID1, FYN, WIPI1, PDLIM1P4, HES1, RGS9BP, TRMT112, SNAP25, CLIP2, TPT1, CSAG3, CD82, MTRNR2L4, AIP, TNFSF9, MAFG, SNU13, F2R,
RAB3IL1, MAPRE3, SOX9, PHLDA2, RASD1, TOB1, C12orf57, ISM1, FOXO1, RHOG, ISLR2, MRPL34, SERPINE2, TOMM7, FCGR2A, TBCB, CPT1A, CARHSP1, KRT8P36, ZFAND2A, RPL22L1, CBR3, SELENOO, HSPA1A, NAGLU

Down-regulated or lower (250):
ABLIM1, AC005740.3, AC009237.17, AC009238.7, ACADSB, ADAMTS8, ADARB1, ADTRP, AGA, AGPS, AJUBA, AKAP12, AMIGO2, AMOTL2, ANKRD40, ANO4, ARHGAP15, ARL14, ARL15, ARMC7, ATAD2B, ATF7IP2, ATL2, ATP8B4, B3GNT7,
BBS1, BEND7, BEX5, BRINP2, CABP7, CALB2, CBX5, CCDC138, CCDC160, CCN2, CCNF, CCNJL, CEMIP2, CGN, CHAMP1, CNTN1, COBL, COL11A1, CPA4, CPXM1, CSRP2, DDX3X, DEPDC1, DIS3, DLAT,
DLC1, DMD, DNMT3A, DPY19L3, ECI2, EGF, EIF2AK3, ELOVL6, ERCC6, ERVMER34-1, EVI5, EXOC6, EZHIP, F11R, FAM217B, FANCB, FASN, FASTKD5, FGF2, FGFR4, FIGNL1, FLNB, FLRT3, FOXR2, FRMD6,
FRMPD4, FUCA1, G2E3, G3BP2, GAPVD1, GATM, GDF1, GLIS3, GLYR1, GPR39, GRPEL2, GTF2H2, GULP1, H1-9P, HAS3, HEATR5A, HLA-DQB1, HMGCR, IL18, IL31RA, IRS1, ITGB4, JADE1, KCNIP4, KDM1B,
KIF18B, KLHL23, KRT80, KRTAP2-3, LARP4, LAYN, LBR, LHX1, LIMCH1, MAGEB1, MAGED4, MAP3K7, MATN2, MB21D2, MGAT5B, MID1, MOG, MPP4, MT1F, MTCL2, MTMR1, MYOM3, NALF1, NAV3, NCAPD2,
NEU3, NF2, NFE2, NIBAN1, NIPA1, NKX2-5, NLRP10, NOP9, NPBWR1, NREP, NRXN3, NT5C2, NUP153, NUP210, OCLN, OTOGL, OVCH2, PADI3, PAPOLG, PARD3B, PCSK2, PGM5, PIP5K1A, PLAGL2, PLCE1,
PLCH1, PLEKHG1, PM20D2, PNRC2, PPP4R3B, PRKAB2, PTPRQ, RAB11FIP2, RAPGEF6, RASGRP1, RBM12, RCAN1, RHOJ, RIF1, RNF150, RNF217, ROCK2, ROS1, RP11-1012A1.4, RP11-344H11.5, RP11-347H15.5, RP11-529A4.4, RP11-831F12.3, RPRD1B, RPSA2,
RTKN2, RUNX1, RUNX1T1, RXYLT1, SAGE1, SBK2, SCD, SEMA3A, SENP3-EIF4A1, SFN, SGCA, SGO2, SH3BP4, SH3RF1, SHLD2, SKP2, SLC25A10, SLC35F1, SLC38A3, SLC45A2, SLF2, SMAD3, SMARCD1, SMURF2, SNX18,
SNX4, SORT1, SPP1, STIL, SUCO, SULT1B1, SUPT16HP1, SYNM, SYTL2, TAB3, TASP1, TBC1D23, TCEAL5, TENT5C, TFRC, TGFBI, TGS1, THUMPD1, TJP2, TLK1, TLN2, TNRC6A, TOP2A, TRIM2, TRIM58,
TRIM6, TRMT13, TSC22D2, TSPAN13, TSPAN7, TVP23C-CDRT4, TXNIP, UBE2F-SCLY, UBR1, UGT8, URB2, VAPB, VWA5B2, WDCP, YIPF5, YJEFN3, ZBED11, ZBTB44, ZNF215, ZNF257, ZNF518A, ZNF644, ZNF655, ZNF853, ZNF92

Gene list: Dietary Glutamine Supplementation Epigenetically-Activated GSE140274 1
Study: GSE140274
